# CRCGN014_HEPG2_24H:H02

Organism: Homo sapiens
Source: Harmonizome dataset Carcinogenome Chemical Perturbation Carcinogenicity Signatures
Set type: small molecule perturbation
Association: gene-small molecule perturbation associations by differential expression of gene following small molecule perturbation
Measurement: gene expression by L1000 assay

o-phenylenediamine.2hcl 40.8 um perturbation at 24 h in HEPG2 (Carcinogenome)

Increased expression (432):
BLCAP INPP1 ABHD4 CCDC92 DUSP14 KLHL21 TUBB6 LCN2 DDB2 PMAIP1 CPSF4 DYRK3 MICALL1 KHDC4 KIFBP MCOLN1 DFFA PRAF2 POLD4 TIMP2 ABCB6 KEAP1 IL4R STX1A GPC1
FOSL1 RPS6KA1 ALAS1 RFNG CASC3 TESK1 GNAI1 ZW10 IGFBP3 TERF2IP RALGDS CCP110 PRKCD GADD45A NOTCH1 CNPY3 IGHMBP2 RRS1 TBPL1 PLK3 ANKRD10 CEMIP2 FBXL12 SCAND1 IKZF1
PPIE RNF25 BAX RGS2 MAP7D1 TXNRD1 TOMM34 NIT1 TIGAR ATP6V1H KDM3A CCND3 CASP7 ABCF3 PIK3R3 FASTKD5 KDM5A ATG2A MAPK13 IER3 DNM1L ATG9A CLPX PHLDA3 LSR
RIC8A PORCN RIN1 DNAJB2 FOXJ3 PTGES DUSP6 LAMB3 TNFSF9 SLC3A2 SKIC2 TOR1A GABARAPL1 CCDC93 SHC1 MLLT11 SLC25A22 FDXR TEX10 MBD1 ZNF646 TSPYL2 ARHGEF2 ULK1 SERPINE1
YTHDF1 SNAI2 PMS2 LRP10 INPP4B HGS ZFP36 SCPEP1 LRFN4 ABL1 COL17A1 FRS2 TRIM8 BAD EAPP SURF2 PAF1 CSRNP2 ASB6 PHF1 NISCH CDPF1 HBEGF SETD1A XPC
CCNJL ZBTB43 BBC3 PSMB8 PRKCQ ALDH1A3 CIC DNTTIP2 RALB PRKD2 PITPNM1 TNIP1 NFKBIE SMAD3 HERC6 NPDC1 LRPAP1 MAFG UBA1 CLK3 CDK9 CXCL2 AVPI1 ASCC3 ZNF79
HDAC7 CPNE7 FBRS MAD2L1BP PARP6 NOP2 STAT3 SNAPC2 MICA TXLNA CDK5RAP1 CPSF7 CLBA1 FASN CYBRD1 LRRC41 PLCB3 AAR2 BNIP2 SUPT5H MSTO1 DYNC1I2 GSDME ATF3 INTS5
KDM5C OGFR TRIM11 OPLAH MVP TMC5 DGKA MED15 VAT1 MAPKBP1 GOLT1B BECN1 RPP38 PPARG PRPF3 RGPD1 CCNF DUSP11 LIF RBM22 PSMD2 STK16 ADGRG1 FOXK2 MXRA7
GRWD1 ZNF358 DOHH TCFL5 TP53I3 TFE3 APOBEC3C DOLK GNA11 RSPH10B2 BRMS1L RTL10 ATP6V1D ACTR1A RIPK1 PI4K2A ELAC2 ARAP1 ERCC3 MEA1 TJAP1 BYSL HMGXB3 UTP11 CRY2
CDC25B TRAPPC14 KDSR SUPT6H TBC1D10B MOCS3 MTCH1 USP19 BRD2 RETREG2 PLAUR ZNF282 COL7A1 FAM53C APBB1 FUZ TMEM115 EIF2B2 MAP3K3 CABYR ZNHIT2 TOE1 SIRT1 VEGFB VPS35L
TIPARP ZNF557 ZNF212 CYTH1 ELAVL3 CDR2L NUP58 GOLM1 THUMPD2 ELMO3 B4GALT2 RING1 DDR1 SLC25A28 RNF19B PRKRIP1 MIDEAS ESS2 MMAB PIK3R2 TTC4 TAF2 EIF4EBP3 MADD TRIM38
KRT17 NKAPD1 SLCO3A1 TWIST1 TUT7 TTF1 CSNK1E MICB TRAFD1 ZNF226 TCF15 ANGPTL4 ITPKC ARID5A RXYLT1 OSGIN1 POLG2 DEAF1 RNF40 AKIP1 S100A11 NPTXR GTF2F1 AEN JAG2
UBE2Q1 STX4 WDR73 MOK LGMN SPATA20 TRIM13 FPGS PRKAA1 FAH KLHL36 COX8A RAB11FIP5 VAMP2 CAVIN1 CYTH2 KCTD2 H2BC21 FAM131A PLEKHM2 BCL11B ITGA6 KIF21B RBM15B FURIN
NTAN1 ARFGAP3 COL16A1 INTS11 SGSH ORMDL2 COPS8 CDC45 ABCB9 MED17 CYP20A1 PRRC2A SMU1 FBXW4 USP20 IFT25 NFKBIL1 NSMF TSC22D3 BAG3 RAP1GAP NOX5 LBHD1 IQCC RNASE7
GSTM2 SERPINH1 EXOSC10 THSD1 CSF3 SAFB2 TCEA2 HCFC2 TICAM1 XYLT2 PEX26 C6orf89 CHST7 LIPE ADO ARPC5L TOM1 PICK1 TRIM21 MINDY1 IL17RA NRBF2 CCDC90B CEBPB SF1
RHOG SBNO1 MAGI1 CLIP4 TNFAIP8L2-SCNM1 FCMR ZDHHC4 RRP12 DDX27 PLXNA1 NAA35 CPTP GTF3C4 ISYNA1 LRRC42 PTK7 PRKAB1 GABRE ATG101 RCBTB2 POMZP3 CPM MRGBP ELMO2 RCOR3
GOLT1A PSMD5 RBM10 GPR87 AP2A2 PRPF4 POMP WDR44 ARAP3 TEAD3 PPP2R5B FNBP4 LYRM2 CNPPD1 HRAS FHOD1 BANP SDF2 KPNA6 CBX4 SP140L CCNJ BMS1 PILRB CLPB
PIGB SEC61A2 CIB1 INPP5E NGRN MED24 IP6K2

Decreased expression (637):
ISOC1, PCCB, FGFR4, SLC25A13, NIPSNAP1, PROS1, HEATR1, HMGA2, PEG10, BLMH, PKIG, SLC35F2, RPIA, MNAT1, C2CD5, PLEKHJ1, ANO10, PARP1, RSU1, TIMM9, HERPUD1, LBR, TM9SF3, TCTN1, PLS1,
PGM1, ACAA1, PYCR1, DSG2, PHKB, PCBD1, CDC20, EPB41L2, USP6NL, PSMG1, C5, CCNA2, ECH1, MSRA, POLE2, ZMIZ1, HMGCS1, PSRC1, VTN, CHEK2, ITIH2, APOH, POLR1A, HMGCR, ALDH1A1,
HACD3, ANXA7, ITIH3, ALDH8A1, SOAT2, PLK1, APOC3, ICAM3, APOA2, FDFT1, FGA, IARS2, AMBP, AHSG, THAP11, ADH6, MELK, SLC30A10, MYC, GATM, SERPINC1, FGB, DPYS, B4GAT1, ERBB2,
CDK4, PAH, ADI1, ENOPH1, SERPIND1, A1CF, DECR1, PLG, ITFG1, SPAG4, HYOU1, ANG, NR1H4, LIPC, MRPL12, COMMD10, CPB2, SLC2A2, RPS5, CLIC4, UGT2B28, MYO10, HADH, FBF1, KDELR2,
MBL2, ITGB5, ASGR1, ZNF586, POLR2I, FGG, MAP3K4, KIF4A, ADTRP, SERPINA10, SKIC8, ASGR2, PECR, CDK1, APOA1, RPS4Y1, TLR4, DNAJA3, ADH1A, SAA4, CEBPA, ERBB3, KANK1, NNT, BZW2,
SERPINA6, TM4SF5, AKR1D1, RGN, SULT2A1, HPD, GPHN, CSF2RB, APOM, ORM2, SERP1, ACLY, LDHD, FABP1, MYOC, SERPINA7, F9, MRPS30, GMDS, ABCB1, GDPD3, DENND2D, OXCT1, DAG1, RNASE4,
CTNND2, CDKN2A, KIF15, SCARB1, GPD1L, BFSP2, VPS28, AMDHD2, SYNE2, CPNE2, CFHR2, CYP2C18, KLHDC2, GC, TOP2A, PTGES3, AK4, RPL36AL, RHOBTB1, CRIPTO3, NUS1, AMT, ZNF835, CER1, MTHFD1,
SNTG1, SLC2A10, GIPC2, FGL1, APOB, TFB1M, TPM1, STX7, CANX, PXMP2, PSME1, RMND1, EHHADH, DCK, SMARCC1, ATP2B1, ATRNL1, ADGRG6, MTTP, ADAM10, AURKB, COBL, TOMM70, F7, MLLT10,
TOP2B, HPX, ETFA, SLC17A2, MAT1A, PIPOX, NRIP1, FBL, AGMAT, CFHR5, MAN1A1, DDX3Y, DCTPP1, MYBL2, IGF2BP2, ACSM2A, USO1, PCNA, AGXT, DMAC2L, RAB4A, TTF2, INHBE, CDK14, SERPINF2,
EEF2KMT, ARB2A, PAFAH1B3, ZNF253, TMEM97, SELENOT, RFC2, BIRC5, NUP93, BMP4, MYL9, RUNDC3B, E2F5, HAVCR1, NR2F6, NLGN4Y, TPD52-MRPS28, PMP2, GNG4, FMO1, GET1, C8A, HPR, TM9SF2, VRK2,
ARL2, SERPINA3, S100A4, TBC1D8B, C8B, GLDC, SLC11A2, CNTLN, OSBPL10, SLC5A6, IDH1, ANKRD27, KHDRBS3, MRPL19, USP46, GCSH, GRIA3, MYLK3, ITIH1, PRODH2, KCND2, ERC2, HNRNPA2B1, SNX11, BNC2,
BMP6, AMOT, AKR7A2, NUBPL, PPFIA4, CYP51A1, GDF7, EIF5, UGT2A3, ELOVL6, NTAQ1, FABP7, NUP133, GLYAT, GLRX5, HBG1, LSM4, DOCK2, DHRS7, APOC1, GPC3, FAM114A1, ANKRD46, RELN, NHP2,
MASP2, TMX1, TRIM24, PCDHGA3, NCAPD2, ITGB7, EVL, STAP2, KIF5A, CPPED1, GPR6, TBC1D5, BUB1B, PHLPP1, SLC6A1, CD5L, CDH19, STIMATE, FKBP3, UGT2B10, ELP4, KNG1, PNN, FGL2, FHL5,
LEPROT, AP1AR, FIG4, CCR2, ATP5MC1, HSD3B1, TRIP13, SEC23A, NOTCH2, SERPINA1, CXCL6, CLASP2, IL17RB, UGT2B17, OR5I1, P2RX4, COPZ1, VCAM1, LAG3, ENDOU, AGPS, PKLR, DCPH1, CRTAP, ACOX2,
PSMD10, CFHR3, NCOA3, FAM110A, C8G, QSER1, CREB3L2, GLOD4, PGK1, RRP15, PLA2G3, CLCC1, UGT2B4, ZFP91, UTP20, ANO3, NPC1L1, ARMC8, ABCB4, TRPM3, PLSCR4, IQGAP2, RBMX, TTC27, U2SURP,
THOC7, FHIT, TSPAN4, TRIB3, CPED1, PEBP1, RERGL, TXNDC5, STMN1, FBXO5, PUM2, TSPO2, SYN3, LARS1, HEY2, MS4A6A, MTNR1A, SLC17A5, SMPDL3A, MSH2, IGFBP1, EEA1, GDI2, OTC, HMGCS2,
ARHGEF26, OIP5, MRPS27, RGS7, DCN, PSMA3, SYNPO2L, ABCA6, SNCAIP, MYRIP, SV2C, GNAS, ZNF287, UBE2C, SLC27A5, ZNF175, RHOT1, TF, CD163, LOC128966622, CYP3A7-CYP3A51P, RHBG, ZNF528, MYL4, CDK6,
SLC38A4, SULT1B1, ABI3BP, ZIM2, TTR, SCN1A, SERPINA5, BNIP3L, ANGPTL8, TRMT9B, EML4, VASH2, GLB1, VSIG4, CTPS2, L2HGDH, LRRC8D, KRT36, DHPS, ECHDC2, CUX1, MDH2, PEG3, P2RY1, AFM,
NENF, IL36RN, TTC9, HBD, TAF4B, ASCL3, TEX28, GINS1, TRAPPC3, KIF18B, VPS26C, PLPPR1, GCA, XPO7, CHRNB3, TMPRSS11E, HSPD1, VAV3, ROBO1, RYR3, GATA4, UNC93A, APEH, PRKG2, PBK,
HNRNPCL1, ZNF236, CYP2C9, DHRS4, TTC28, LYZ, PPP1R9A, UGDH, HLF, COX10, KHK, ORM1, SGCE, APOE, ARL6IP4, VRK1, ZNF460, P2RY6, ASXL3, CPVL, TNFSF18, PLA2R1, GNRHR, DEPDC1, DDX10,
PRUNE1, MYO1D, CCDC170, TMEM176B, ECSIT, SUSD5, RNF128, EIF2D, AVPR1B, ADAMTSL3, CYP2E1, ZBTB38, EXOSC5, NCF4, PFAS, B4GALT6, MYO5C, PIGU, PAFAH1B1, TMPRSS5, SLC35A5, FLVCR2, CHRNA1, PCDHGA10, PRSS2,
C1QTNF3, VIL1, NOX1, PTPRK, ZFP2, DHFR, POLR3G, HIBCH, ART4, ATL2, CHMP6, TMOD2, PEAK1, GSTCD, PALS1, ZNF443, BHMT, ADGRL3, SLC39A14, TMEM176A, GASK1B, FUT6, ZNF83, SEPHS1, PAICS,
CA5A, SLITRK2, KRT33B, TMA16, TEDC2, ATP10A, PLXDC2, LECT2, MACROD1, TBCE, CARM1, KRT76, CLDN16, PDK3, PPP1CC, ATF6, RTRAF, LATS1, AIG1, COX16, SLC35A3, ERV3-1-ZNF117, HS2ST1, TRANK1, TNFRSF21,
NOVA1, APOC2, ZIC4, TNIK, UBE2D4, SOX5, FNBP1L, SUOX, RLIG1, PF4V1, MOCS2, NIPAL2, NCAM2, ITIH4, TK1, BRD7, PTGER4, DNAJC15, IDH2, ALDH1B1, SERPINA4, FAM162A, NT5DC2, FAM184A, CDO1,
ECEL1, ASB4, FOS, TRIM58, CYP2C8, ENPP1, TFF2, RAPSN, SNX5, UGT2B15, LRRC31, SLC35D2, LUZP2, ZMYM3, BCL2L14, MEX3D, FIRRM, CFI, VAMP5, TMPRSS6, PSG7, ZNF480, GINS2, IMPACT, MARCHF1,
TNS3, ARHGEF6, EXOC5, DET1, VN1R1, ANGPTL3, FTCD, AGL, RUVBL1, MSMO1, EVI5, MAPK6
